# BRD-U64521890_XMD16-144_MCF7_24_h_1.11_um

Organism: Homo sapiens
Source: Harmonizome dataset LINCS L1000 CMAP Signatures of Differentially Expressed Genes for Small Molecules
Set type: small molecule perturbation
Association: gene-small molecule associations by differential expression of gene following small molecule perturbation
Measurement: gene expression by L1000 assay

Increased expression (53):
- ALB (albumin)
- CXCR4 (C-X-C motif chemokine receptor 4)
- H2BC8 (H2B clustered histone 8)
- RAC2 (Rac family small GTPase 2)
- PLEKHB1 (pleckstrin homology domain containing B1)
- APOB (apolipoprotein B)
- DSP (desmoplakin)
- ABCC5 (ATP binding cassette subfamily C member 5)
- ZMAT3 (zinc finger matrin-type 3)
- ALDOC (aldolase, fructose-bisphosphate C)
- PCK1 (phosphoenolpyruvate carboxykinase 1)
- FUCA1 (alpha-L-fucosidase 1)
- MAN2B1 (mannosidase alpha class 2B member 1)
- P4HTM (prolyl 4-hydroxylase, transmembrane)
- H2BC5 (H2B clustered histone 5)
- CYB5R1 (cytochrome b5 reductase 1)
- SAT1 (spermidine/spermine N1-acetyltransferase 1)
- SERPINE1 (serpin family E member 1)
- SSR4 (signal sequence receptor subunit 4)
- PEG10 (paternally expressed 10)
- ZDHHC11 (zDHHC palmitoyltransferase 11)
- PRAF2 (PRA1 domain family member 2)
- ALDOB (aldolase, fructose-bisphosphate B)
- H2BC12 (H2B clustered histone 12)
- H1-2 (H1.2 linker histone, cluster member)
- MTSS1 (MTSS I-BAR domain containing 1)
- MAF (MAF bZIP transcription factor)
- CALM1 (calmodulin 1)
- ALDH7A1 (aldehyde dehydrogenase 7 family member A1)
- LGMN (legumain)
- KDM3A (lysine demethylase 3A)
- ITGA6 (integrin subunit alpha 6)
- H2BC12L (H2B clustered histone 12 like)
- CPS1 (carbamoyl-phosphate synthase 1)
- STXBP1 (syntaxin binding protein 1)
- MAOA (monoamine oxidase A)
- CD52 (CD52 molecule)
- H2BC21 (H2B clustered histone 21)
- APOH (apolipoprotein H)
- BEX1 (brain expressed X-linked 1)
- SESN1 (sestrin 1)
- 1060P11.3
- GSTA1 (glutathione S-transferase alpha 1)
- CCN2 (cellular communication network factor 2)
- CXADR (CXADR cell adhesion molecule)
- SST (somatostatin)
- CEMIP2 (cell migration inducing hyaluronidase 2)
- H2AC6 (H2A clustered histone 6)
- SELENOP (selenoprotein P)
- GPX1 (glutathione peroxidase 1)
- MT1X (metallothionein 1X)
- VAMP8 (vesicle associated membrane protein 8)
- CYFIP2 (cytoplasmic FMR1 interacting protein 2)

Decreased expression (54):
SLC1A4 CDK2 S100A9 DEPTOR TYMS POLE2 PIP PLBD1 PYCR1 KRT23 CHEK1 CCNE2 TLCD3A RRM1 FABP5 GINS1 CAPN1 NIBAN1 CAV1 TFAP2B CDC6 EREG COL5A1 S100A2 MUC5B
MYBL2 PSMB8 RGS2 DTL HOMER3 MCM3 CASP1 ALDH1A3 MCM4 CA2 RFC3 EGR3 PLPP2 MCM2 CCND1 MCM5 MCM7 LOXL1 IGL LMNB1 BRCA1 SPARCL1 GINS2 MCM6 IFITM1
MCTP1 MUC1 SKP2 CENPU
